Set: Genes Changed In Corpus Callosum Of BACHD Vs WT Mice PMID31015293
Species: Homo sapiens
Database: Enrichr library HDSigDB Human 2021
Study: PMID:31015293
Set type: gene signatures collected for Huntington's disease research
Resource: https://www.hdinhd.org/

Genes (54):
SHANK1, AHDC1, GPR107, TMEM8B, SPEN, MIR124-1HG, UGT8, TMEFF2, FABP5P3, PCDH1, TIAM1, AGAP2, FGFR3, CELSR3, CLSTN1, CAMK2A, JPH3, ABCG4, ANKRD17, HK1, TMEM151B, RPS2, IQSEC3, PLEKHG5, PLP1,
ARHGEF17, CLEC16A, PACSIN1, GRB14, MAST2, MAPK8IP2, PIP5K1C, FABP5, TBKBP1, PITPNM3, ERMN, PRKCD, GRIN1, ADGRL1, ADGRB2, CELSR2, ZFTA, SNPH, LRRC59, ASPNAT, CRTC1, BAIAP2, SEMA6B, MRAS, MSMO1,
SRRM3, POU6F1, ARHGEF4, KCNAB2
